SC-19220
Homo sapiens, Enrichr library LINCS L1000 Chem Pert Consensus Sigs

Set type: genes differentially expressed after treatment with a drug or compound
Resource: https://maayanlab.cloud/sigcom-lincs/#/Download

Up-regulated or higher (245):
CPS1, CUEDC1, SPART, DNAJC9, KCNMB1, CGA, ADGRL2, DNAJA3, BBOF1, STK38L, KRT15, CELSR2, PDLIM1, SCUBE2, RBBP8, CCNF, PPOX, OARD1, BAG3, SELE, MYH9, ASCL1, GRIA2, CEP55, KRT23,
TRIM28, ACTC1, PKIA, BDH2, IGFBP5, PRMT1, HLA-DQA1, VEGFC, RNF167, PLAT, RTN2, KANK1, IFRD2, TRIM29, TARBP1, CXCL2, LRIG1, SORL1, GBP1, CCNB1IP1, SINHCAF, RGS5, P2RY13, MLEC, VEGFA,
NOP16, SLC2A5, POLG2, PTGS2, MEA1, TUFM, BCHE, SMC2, OXTR, MSN, ADAM12, KIF20A, CSRP1, REEP1, CYBRD1, FXYD5, FAM86B1, NPIPA1, CA2, TPX2, LDOC1, ANKRD27, MBOAT7, COG7, PSRC1,
NES, TMEM147, KLHDC3, OLFM4, TLE4, RTN1, AZGP1, SLC24A3, ALG8, CDC20, KRT14, DEXI, IFITM1, SERPINA6, NAV2, LRRC17, LIPG, CFB, AKAP1, MCM4, CDR2, CD69, CCL2, PFAS, KLK11,
CX3CR1, AGT, TNC, SETBP1, CNPY3, PSMB8, ITGA4, THBD, CDH2, CAPNS1, RASA4, SURF1, SCGB1D2, POU4F1, CLASRP, TFPI2, BACE2, COL4A6, MX1, PLXNB1, ABHD6, CORO1A, CAP2, CDK14, BRD3,
COPA, DIPK1A, TRMT5, KRT17, ZNF91, POLR2I, HDGF, STOM, ADGRA3, GATM, VAT1, GANAB, CLEC5A, GABRE, MMD, COL7A1, AQP1, STC2, SCML1, ENDOG, GADD45A, SCAND1, CSF3R, CNN1, CXCL12,
SERPINB2, KIF15, SMYD2, ABCC5, HOOK2, ASS1, POLE3, MELK, CCNL1, PADI2, GPD1L, CYP4F3, CXCL3, SRGN, DNTT, ASPM, NPIPB3, PLOD2, CENPF, PCP4, NR3C1, PAXBP1, MMP7, PTGIS, ST6GAL1,
KDM5A, KIF18B, ZNF232, IFI16, DPYD, TIAM1, IQGAP1, FHIT, BCAT1, CEBPG, TACSTD2, PAK1, PLAUR, HNMT, HMGCS2, SLPI, A2M, ZNF589, MSRA, SULF1, KLHL21, TNIK, ARG1, TNFAIP2, CD74,
NOLC1, KIF5C, TPM4, COCH, CXCL5, PEA15, CD59, ARHGDIB, ANXA3, APOH, MAN1C1, CLEC4A, JMJD6, CAPN3, NTS, AMIGO2, ACTG2, CDIPT, S100A2, CXCL8, DMTF1, TTK, DNAJB6, CCNE2, SFRP1,
ZWINT, GOLGA8A, MMP9, IGF1, CXCL1, CHD7, EPHB2, PRTN3, GINS1, CHI3L1, TNFAIP3, GPM6B, COL1A2, TBXA2R, POLD3, RRAGD, IGLL1, SLC4A1, PRPF19, IDH2

Down-regulated or lower (245):
ABCC4, ABLIM1, ADAM9, ADH1B, ADIRF, ADM, AHNAK, AKR1B1, AKR1C1, AKR1C2, ALDH2, ALDH3A1, ANGPTL2, ANXA5, APOBEC3G, AQP8, ARHGAP29, ASNS, ATF3, ATP6V0D1, BEX3, BEX4, BHLHE41, BIN1, BMP4,
BTBD3, BTG1, CAPZA2, CASP10, CCN2, CCNB1, CD320, CD55, CDCP1, CDK19, CEACAM6, CELSR1, CHAC1, CHST15, CITED2, CLU, CNIH4, COLEC12, COQ8A, COX7A1, COXFA4, COXFA4L2, CREB1, CRELD2, CRIP1,
CRYBG1, CST3, CSTA, CTBP2, CTH, CXCL11, CXCL14, CYP4B1, CYTL1, DCLK1, DCN, DEGS1, DLC1, DNAJB2, DPYSL2, DSC2, DUSP4, ECI2, EEF1A2, EGR2, EPHX1, ESYT1, EVA1B, F2RL1, FABP4,
FBLN1, FBXO2, FBXO28, FDXR, FOXJ3, FST, FUT1, FZD1, GALNT11, GCC2, GCG, GGT1, GJA1, GLA, GLRX, GMFB, GNAI1, GNLY, GNS, GPC1, GPRC5C, GPX2, GRN, GSE1, GULP1,
HBB, HEXB, HMOX1, HOXA5, HOXB6, HOXC6, HSD17B2, HSD3B2, HSPA1A, ID1, ID2, ID3, IGFBP2, IGFBP6, ISYNA1, JAG1, KAZN, KCNK3, KLF2, KLF4, KLF6, KRT19, LDLR, LGALS1, LPAR1,
LPAR2, LSM5, LSR, LYN, MAGEB2, MALL, MAP3K5, MAP7, MAPK1IP1L, MARCO, MBNL2, MDFIC, MMP11, MMP13, MOB4, MSMO1, MYO6, MZT2A, NBL1, NDRG1, NFE2L2, NOTCH2, NQO1, NR2F1, NR4A1,
NR4A2, NUSAP1, NVL, OASL, OSBPL8, P4HA1, PAPSS2, PCSK6, PDIA4, PEG10, PERP, PFDN4, PHACTR2, PIR, PLA1A, PLA2G1B, PLAAT3, PLEKHB2, PLEKHM1, PNOC, PPARG, PPP3CA, PRDX6, PRKAR2B, PRKCB,
PROM1, PSMB10, PSMD10, PYCARD, RAB11FIP1, RAMP1, RASGRP3, RBX1, RGCC, RHOB, RHOC, RNASE1, RPS26, RUFY3, RWDD1, S100A10, SCARB1, SCD, SDC2, SECISBP2L, SECTM1, SEL1L3, SEMA6A, SERPINB9, SERPINF1,
SERPING1, SFTPA2, SFTPC, SFTPD, SLC1A1, SLC25A6, SLC3A1, SLC44A4, SLC5A6, SLC6A8, SNX10, SPINK2, SPINT1, SPON2, SREBF2, SST, STAP2, STAR, STK39, TCEAL9, TES, TGFBR3, THBS1, TIPARP, TLR3,
TM7SF2, TNFAIP6, TNFAIP8, TOB1, TSC22D1, TSPAN1, TSPAN13, TSPAN8, TSPO, TSPYL1, TUBA1A, TUBA3D, TUBB6, TYROBP, UTP14A, WASHC4, WFS1, WSB1, YBX3, ZNF395
